Gene set: CADMIUM 23973 human GSE9951 sample 3404
Species: Homo sapiens
Database: Enrichr library Drug Perturbations from GEO
Study: GSE9951
Set type: genes differentially expressed after treatment with a drug or compound
Resource: http://www.ncbi.nlm.nih.gov/geo/

Up-regulated or higher (313):
ABHD3, ACYP1, ADAM1A, ADAM8, ADGRL4, ADM, AGXT2, AKR1B10, AKR1C3, ANKRD31, ANO8, ARG2, ARID3B, ASB12, BARX2, BMP10, BTNL8, C14orf180, C14orf39, C19orf84, C20orf204, CA9, CCDC9B, CCDST, CCL20,
CD300LF, CEBPB, CENATAC, CENPE, CENPF, CENPK, CEP170B, CLHC1, CNRIP1, CNTNAP1, COL7A1, COL8A2, COMTD1, COPG2IT1, CPA5, CRELD2, CROCCP2, CRYBG3, CSF3, CSRP3, CXCL3, DCANP1, DDIT3, DDX25, DDX60,
DDX60L, DMXL1, DUSP4, DUSP5P1, DVL1, ENGASE, ENPP7, EPCAM, EPPK1, EPSTI1, F3, FAM219A, FAM221A, FBXL19-AS1, FBXO46, FBXW10, FCGBP, FCSK, FKSG49, FOXD1, FZD8, FZD9, G0S2, GCLM, GCNA,
GDI1, GFI1, GOLGA4, GOLGA6L5P, GOLGA6L6, GOLGA8H, GOLGB1, GPR27, GPR52, H2AC13, HERC2P9, HERPUD1, HES4, HMGB3P1, HMOX1, HNRNPU, HSPA1A, HSPA5, HSPA6, HYPK, IER5, IFFO2, IFIT1, IFNK, IGF2-AS,
IGHG1, IGLV1-44, IGSF9, IL13RA2, IL1B, IL24, IL6, INHBA, INPP5E, IRF2BPL, IRF7, IRS1, IRS2, ISL2, JUN, KAAG1, KCNS1, KCNS3, KDM7A, KIF13B, KIF14, KIF7, KIR3DL3, KLHL2, KLHL21,
KLHL40, KLLN, KRTAP2-3, KTN1, KYNU, LAMA5, LAMB2, LAMB3, LENG8, LGALS13, LIMS3-LOC440895, LINC00408, LINC00520, LINC00622, LINC00668, LINC01002, LINC01069, LINC02901, LOC100129129, LOC100129463, LOC100129617, LOC100130264, LOC100131564, LOC100132005, LOC100132731,
LOC100133089, LOC100286909, LOC100287331, LOC100288069, LOC100288152, LOC100288693, LOC100289230, LOC100505478, LOC100505584, LOC100505656, LOC100505956, LOC100506076, LOC100506201, LOC100506718, LOC100506828, LOC100507328, LOC100507455, LOC100507487, LOC100507564, LOC100507619, LOC100509558, LOC100509961, LOC100510697, LOC101929224, LOC101929657,
LOC220729, LOC254896, LOC284933, LOC441124, LOC541473, LOC729218, LOXL1-AS1, LRP5L, LRRC25, LZTS3, MAFK, MICU3, MIR17HG, MIR21, MIR22HG, MIR23AHG, MIR503HG, MIR646HG, MKNK2, MORC3, MPP3, MT-ND6, MT1E, MT1F, MT1G,
MT1H, MT1HL1, MT1M, MT1X, MT2A, MT3, MX1, MX2, NACAD, NAGS, NAV2-AS4, NKX1-1, NMRAL2P, NOD2, NPIPB5, NRBP2, NSRP1, NUDT19, OPHN1, OR51A1P, OVOS2P, P2RX5, PBX4, PCF11, PCK2,
PDIA4, PEAR1, PILRB, PIM3, PKD1P1, PLAT, PLCD1, PMS2P9, POPDC3, PPP1R16A, PPP1R26, PRAMEF1, PRB3, PRKXP1, RAB3IL1, RASD1, RGPD8, RND3, RNF44, RPL37A, RPL38, RPS11, RPTN, RSKR, RSPH10B2,
SACS, SASS6, SCG5, SCGB2B2, SCN5A, SCRIB, SCUBE1, SDHAP2, SERPINB2, SHANK3, SIGLEC5, SLAMF6, SLC12A7, SLC22A12, SLC26A11, SLC30A1, SLC7A11, SMG1P3, SNAI1, SNHG19, SNORA71B, SOX21, SPATA24, SPATA31F2P, SPMAP2,
SRXN1, SSX5, STAM-DT, STC2, SYNPR, TARBP1, TBC1D3H, THUMPD3-AS1, TLNRD1, TMEFF2, TMEM158, TNFAIP2, TNNI1, TRIM22, TXN, UBXN11, UCA1, UCN2, VLDLR, VSIG4, ZNF107, ZNF165, ZNF204P, ZNF22-AS1, ZNF267,
ZNF430, ZNF439, ZNF516, ZNF600, ZNF680, ZNF682, ZNF700, ZNF721, ZNF783, ZNF816, ZNF835, ZNF91, ZP2

Down-regulated or lower (287):
BAG1 TMX1 VCAN EXOSC5 ABT1 SERPINA3 PRKAG1 ARNT2 ACTBP9 LOC100293160 ZNHIT1 NPTX1 BSG UBE2S XRN2 ELAC1 PSMC3 LRIG3 LOC100132884 UBR7 NME1 LRP12 TOMM22 CRIP1 RPL18AP3
MMP1 ALYREF RFC5 DSCR4 RBM14-RBM4 FIS1 PHB1 LINC01963 FBLN5 NTHL1 LGALS7B C6orf62 LSM2 CHMP2A LOC100507248 POLE2 TMEM109 MRPL24 MMP3 STARD7-AS1 CPE AP2M1 MCM7 LOC100507516 SAA2
EID1 BTLA MTFR1L AMZ2P1 RRM1 TSPAN6 NR1D2 PFDN5 SLC35A4 CHGB ORC5 GDE1 FAM107B GDI2 PRDX5 ENO1 SPARC SKA1 SRD5A3 SGMS1 SULF2 RBM42 PRPF8 SGPP1 H19
LINC00852 PRR30 SIGMAR1 LOC100507642 PMVK LIG1 SKA3 YWHAE SERPINB3 DDX23 VKORC1 DIS3L LMNB1 PA2G4 MCM5 MARS2 TFDP1 SLC22A4 KLK5 CAPN7 RPEL1 F2R ADAMTS16 SGTA LOC727916
MRPL37 YIPF5 BCL7C LOC100506941 PIP4P2 PRPF4 SCFD2 SNURF ACTRT3 ARF5 SCOC EYA2 LOC100506051 NUDT1 ENTREP2 ZNF311 GPX1 PTGS1 AGA PLP2 UNG NDUFAF6 TRAPPC5 UPRT CRISPLD1
TP53TG1 ASF1B SNRNP40 RHOA TMPO-AS1 E2F8 ZBTB9 NDUFAF3 ZNF322P1 DHFR PEG10 RPLP0P6 MED6 MTPN MED15 LOC100506922 LIN28B COPZ1 METTL8 MRGPRX3 RFWD3 DNAAF10 VDAC1 EMP3 POLR3C
MRPS16 RAMP1 C8orf48 EXTL2 NLRP6 UTP15 ALDH3A1 HSP90AB1 ZCCHC17 FYTTD1 ORMDL2 FBLN2 KANK4 LAPTM4B AQP3 CTDP1 CA2 CDC37 MYBL2 RUVBL1 GPX7 NDUFA13 GALNT18 TREML2 SERPINB4
LINC00623 KBTBD7 C8orf33 SAA3P MACO1 CCNE2 SYNC RNF166 P4HB GPX3 GPX4 C3 KRT27 BAG2 DPCD PSMD13 SCO1 RBBP5 VPS25 ANP32A DERA CDK4 TNFRSF21 HSD17B11 MECR
SH3BGRL3 UQCC3 CTSO ZNF22 ZNF32 MCM2 FUOM TMEM141 POTEKP ZNF791 ALG3 MATN2 SSRP1 TLCD1 TIMP1 IQCC CHD8 ASS1 RWDD2B ID1 APPL2 IFT70B MDK RNF115 LOC101927348
ZBTB6 ARHGDIG HTRA1 SERPINH1 FRK CCT2 LOC100996425 DUT ZNF426 DSN1 PPM1G RFXANK PHACTR3 POLE3 CAPG C14orf93 TPD52L2 S100P GMCL2 RPA2 CCT6B PSMB8 GLOD4 SLC39A7 ITGA6
LOC440983 PGBD1 CTSV MOCS3 LIAS MRFAP1L1 SAMTOR SETD9 PTPRZ1 PTMAP5 MIPEP RFC2 SETP4 EIF4A1 MYL9 FLJ44896 NUS1P3 AHCY RFPL1S NME6 ITGB6 DMKN C1R PRICKLE2 MDP1
MCM3 GMPR2 RFC3 POMZP3 S100A7 TMED2 MAGOH PRMT6 STT3A HPS5 INTS13 COG4
